Organism: Homo sapiens
Source: Harmonizome dataset CM4AI KOLF21J CRISPRi Gene Perturbation Atlas
Set type: gene perturbation
Association: gene-gene perturbation associations by differential expression of gene A following perturbation of gene B
Measurement: gene expression by RNA-seq

Increased expression (422):
ZNF256, POMZP3, IQCE, PCDHA10, SIRPA, SLC1A2, GHDC, FOSL1, MARVELD1, CBLC, MECOM, NCAM1, NFKBIZ, RASGEF1C, FRMPD4, ENOX1, PRAF2, OCEL1, ESR2, CDHR2, NOX4, RNF113A, PNPO, NUDT22, ST6GALNAC6,
PRSS35, ENHO, TNXB, ANKRD45, FBXO4, C1orf198, WDR13, GOLGA8A, BCAP29, LOC124902694, FRRS1, AK1, RTN4R, CNRIP1, SLC35D1, MMAB, CCNE2, STK17B, EOLA2, GAL3ST3, H2BC21, BNIP3L, CDADC1, RBM10, GTPBP8,
PEMT, ADAMTS2, MMP24, CAPN7, MORF4L2, RENBP, SLC46A1, ZNF582, SRC, ANKRD24, SEMA6C, TMEM144, INPPL1, FA2H, USP21, BNIPL, ZNF282, RGPD6, TMEM26, SLC26A7, CRYAB, IPO13, ZNF283, NYAP1, EPS8L1,
TMEM140, FMN1, FBLN5, CRYL1, FLI1, KDM6B, TNFSF11, XKR9, ASB10, F8A1, CA7, BSN, SYCE3, MCOLN3, ARL4D, GCC1, EHBP1L1, TDRD9, B3GALNT1, ZNF554, MANSC4, DNALI1, CACNA1F, TNK1, ZDHHC7,
CDNF, RAB19, CCPG1, RALYL, ZFP57, JRKL, SERPINE1, GABBR2, MAP7D2, KCNJ3, MTTP, ANKRD18A, SLC25A48, RRAS, TBX19, UTP15, HYAL1, THAP8, AKAP5, SCAMP5, SPEM1, TBC1D24, USP2, USP5, ACAP3,
FAM241A, MISP3, RADX, HS1BP3, PAN2, PKD2L1, RAB32, EMILIN2, ASB4, TMEM43, MASP1, HIP1R, APOBEC3F, SLC2A5, NEMP2, FAAP100, LOC122539214, H3C7, H3C8, CFAP73, TMEM269, ZNG1F, NPIPB12, DRC10, VCF2,
SEPTIN12, CCDC196, CHCT1, NSG2, PGAP6, POU2AF3, INTS6L, CCDC187, FHIP1B, CFAP100, PLPPR2, CATSPERQ, P2RY2, TFPT, CCDC13, ZBTB18, SERTAD4, AKR1D1, THPO, LRP10, CHPF2, CACNA1G, PTPRB, PTPRU, USH1C,
TRANK1, SPDYE6, KLF16, CPNE4, RILP, SLC4A11, PLCXD2, CIDEB, MTMR4, PGF, PNPLA6, TOX2, FBXO24, UNC80, SLC22A1, FASTKD3, BCO2, ABHD14B, PACSIN1, STPG1, NFKBIA, PDE12, TIFA, SLC9A5, MOB3A,
LENG1, CRACR2A, S100B, C5, SPATA20, ROGDI, LPAR2, C11orf98, MPV17L2, EDA2R, LCT, ZC3H10, PAMR1, RAD21L1, ERICH2, SCML1, WDR49, CLDND2, POU2AF1, SNX33, TRIM54, POU6F1, FASTK, POLR3A, WFDC1,
RFX8, RFX5, BANK1, GABRE, NBPF3, ACAA1, HSPB9, RPRM, PRKG2, PDGFRB, FHAD1, HYLS1, CTCFL, VIL1, ARHGAP27, EFHC2, RND1, ATP6V0A4, CCDC51, CABP1, SPATA45, SYNPO, THNSL2, RDM1, C4orf36,
C3orf62, RIBC2, CDH23, CD24, TRABD2A, CTSZ, TSPAN17, CITED4, GSDMA, GJC3, PDE11A, PATL2, ENO3, FAM151B, AOC2, BCL6, GNS, WDR91, ZEB1, EMILIN1, SCARF1, PVR, COL17A1, CDKN2AIP, ISL2,
ZNF140, LRP2BP, TOM1L2, CYP4X1, DYNLT3, CHST13, TSLIG3C, RIPPLY2, ITGB3, MKNK1, BEAN1, TMEM200B, ACKR2, DIO2, DGKG, CEACAM20, ST8SIA5, FBRS, TMEM221, TET2, KHK, ZNF619, SELENBP1, LOXL1, CAMK1G,
CD109, NLRP3, GALNT5, PRCD, IL17C, NPL, TSPEAR, DCHS2, REPIN1, GRPEL2, MPZ, MTURN, ITGB1BP2, TMC8, TMC4, SPN, ETV2, GRPR, GMPPA, ZBTB26, DERL3, CRYGB, ZNF266, ABCA5, TMEM81,
GRIK3, DNAH7, C4orf33, CCDC74A, WNT9A, CYP7B1, SEC31B, KCNK10, IFT38, CDAN1, MMP14, ANGPTL1, ANXA9, TMSB15B, INPP5J, NOS1, STARD4, PM20D1, TIMP4, ARGFX, ARRB1, GABRG2, STARD5, ATP13A1, GRK4,
CNKSR3, SCGB2B2, SPIN3, NBPF26, CHCHD5, SGCD, BPNT1, SGCB, FTSJ3, CBFB, MAK, WDR25, ZRANB2, DNAAF10, CNNM3, CCT6A, TOR2A, RIMS4, SLC25A15, STON1, ESRP1, ZSCAN12, CNTNAP3, RPL10A, UBXN1,
TOPBP1, NPC1, SRPK2, RPS3, HNRNPH1, SATB2, BACE2, NEU3, BNC2, QKI, TC2N, RIOX1, MAP3K3, MMP24OS, PUSL1, UGT3A2, UBA2, ADISSP, ARPC2, SCX, SPIN2A, GTF2H4, WEE1, CLSTN3, TIGD6,
LGALS8, SPRTN, GID4, MYOCD, TMEM240, GPRIN2, NCKAP5L, GPSM3, PRMT2IP, RNASEH2A, MAPK4, CAV2, ADORA2A, ZFP30, RPL36, DCC, DOC2B, GPSM2, ZNF747, RPS10, NAALADL2, RBL1

Decreased expression (231):
ASCC2, ZNF830, ZNF775, C14orf132, PIGM, FBXO25, PIEZO1, ZNF30, RNF31, IKZF2, HMG20B, CLCN7, CMTR2, COQ2, NPIPA1, TAF5L, TBL3, KIF17, CLP1, ABHD2, DUS4L, ARMCX5, MSL3, PDE10A, NOL12,
DNAJB5, NXF1, NTNG1, DDX59, ACBD7, TMEM218, TNFSF12, RANBP6, ADGRB2, MTSS1, PPM1J, SLC35A1, RNF182, SLC2A6, MOSPD2, DUSP5, ZNF224, NAA30, SUMO4, IFT172, ZNF669, LOC102723564, WDR83, STAM2, RNF14,
SPDYE5, ZBTB17, REDIC1, CTH, SEPTIN4, VPS52, DCK, RIMS3, GLT8D2, KLHL15, ERCC3, CPLX2, NIPAL1, TMEM208, ZNF620, ZBTB7A, CCDC107, SLC4A4, CTSB, BSCL2, EPHA4, ZNF75D, ZBTB8A, ACAD10, EEIG1,
CDH8, PSMB10, RFTN2, PPAN, CFAP20, ZCCHC9, MTHFD2L, PKIG, NUP85, FBXO28, SMAD1, MT1H, PDXK, STUB1, SLC9A8, TCF12, SENP7, TRMT2B, ZNF700, NUDT9, RUSC2, PCOLCE, METTL25, CD58, BBS1,
FN1, COQ5, PHF1, ARHGAP4, TST, CA8, XPOT, METTL8, ANAPC4, CDT1, MAZ, R3HDM1, OSBPL11, NDUFAF8, SPAG9, FAM120B, HNRNPAB, CSNK2B, SENP5, CTBP2, CDK19, DRAM2, SPSB4, HEATR6, PHLDB2,
ALG5, CTDP1, RAB3C, PCSK7, NPIPB4, MON1B, SLC35F2, TM6SF2, VCPIP1, PPP1R13L, MEF2B, CLVS1, SOX3, H2BC5, ZBTB41, STK17A, TEDC2, TRIM21, HEG1, EPDR1, ZNF543, C11orf68, BCKDK, SPIN4, TRAF3IP2,
PHF7, RAD9A, AMMECR1, CARD19, FBXL6, RPL17, ATP8A2, YIPF4, TMCC1, CADPS, PAPOLG, KIF1B, TTC9, STOX2, MCTP2, CALCB, TAFA4, RIMKLA, KCNK5, JAM2, TMEM254, CCND3, WDR74, ZMYM6, ERN1,
PLEKHG6, TXNDC15, IAH1, ZNF425, SLC25A11, TSPYL5, MFAP3L, CXCL5, LSAMP, RAD54L, LRP8, TM7SF2, GPC2, MAP3K9, HMGA2, GPATCH2, UBE3A, ACTR1A, LAMA2, EVI5L, WWP2, DDX20, TBC1D13, GOLGA2, GPATCH1,
ST8SIA1, WDCP, CLMP, LAMTOR3, NIBAN1, RSL1D1, CLDN7, LSS, CAVIN4, TMEM39A, SLCO1A2, KAT14, TRIQK, PPP1R16B, MBIP, MTO1, NCOA6, ZNF333, ZNF606, EPHX2, FAT3, SORCS1, TBPL1, RAB11FIP3, CHMP4A,
CPD, GTF2IRD2, SELENOO, INPP5K, GM2A, YIPF3

Gene set: EIF4A3
eukaryotic translation initiation factor 4A3. This gene encodes a member of the DEAD box protein family. DEAD box proteins, characterized by the conserved motif Asp-Glu-Ala-Asp (DEAD), are putative RNA helicases. They are implicated in a number of cellular processes involving alteration of RNA secondary structure, such as translation initiation, nuclear and mitochondrial splicing, and ribosome and spliceosome assembly. Based on their distribution patterns, some members of this family are believed to be involved in embryogenesis, spermatogenesis, and cellular growth and division. The protein encoded by this gene is a nuclear matrix protein. Its amino acid sequence is highly similar to the amino acid sequences of the translation initiation factors eIF4AI and eIF4AII, two other members of the DEAD box protein family. [provided by RefSeq, Jul 2008] (NCBI Entrez Gene Database, 9775)
